c-Kit-IN-1_NCI-H661
Homo sapiens, Harmonizome dataset Tahoe Therapeutics Tahoe 100M Perturbation Atlas

c-Kit-IN-1 perturbation in NCI-H661 cell line (Tahoe Therapeutics)

Set type: drug perturbation
Association: gene-drug perturbation associations by differential expression of gene following drug perturbation
Measurement: gene expression by RNA-seq

Increased expression (100):
- IMMP2L (inner mitochondrial membrane peptidase subunit 2)
- DST (dystonin)
- HSP90AB1 (heat shock protein 90 alpha family class B member 1)
- WDR43 (WD repeat domain 43)
- ERBB4 (erb-b2 receptor tyrosine kinase 4)
- ZFAND3 (zinc finger AN1-type containing 3)
- TRIO (trio Rho guanine nucleotide exchange factor)
- ANK2 (ankyrin 2)
- COL11A1 (collagen type XI alpha 1 chain)
- HSPD1 (heat shock protein family D (Hsp60) member 1)
- PGAP1 (post-GPI attachment to proteins inositol deacylase 1)
- SAMD4A (sterile alpha motif domain containing 4A)
- APP (amyloid beta precursor protein)
- GARS1 (glycyl-tRNA synthetase 1)
- PRKDC (protein kinase, DNA-activated, catalytic subunit)
- NOP58 (NOP58 ribonucleoprotein)
- HSPA9 (heat shock protein family A (Hsp70) member 9)
- TENM3 (teneurin transmembrane protein 3)
- PRRC2C (proline rich coiled-coil 2C)
- HNRNPA1 (heterogeneous nuclear ribonucleoprotein A1)
- ADGRV1 (adhesion G protein-coupled receptor V1)
- CDH6 (cadherin 6)
- NPM1 (nucleophosmin 1)
- NCKAP1 (NCK associated protein 1)
- SUPT5H (SPT5 homolog, DSIF elongation factor subunit)
- LRRC4C (leucine rich repeat containing 4C)
- HNRNPU (heterogeneous nuclear ribonucleoprotein U)
- EIF3E (eukaryotic translation initiation factor 3 subunit E)
- DDX56 (DEAD-box helicase 56)
- KDM3A (lysine demethylase 3A)
- ITGAV (integrin subunit alpha V)
- GLS2 (glutaminase 2)
- SPAG9 (sperm associated antigen 9)
- FNDC3B (fibronectin type III domain containing 3B)
- EEF2 (eukaryotic translation elongation factor 2)
- DNAJC5 (DnaJ heat shock protein family (Hsp40) member C5)
- GOLGA4 (golgin A4)
- CHD1 (chromodomain helicase DNA binding protein 1)
- PARD3B (par-3 family cell polarity regulator beta)
- ZC3HAV1 (zinc finger CCCH-type containing, antiviral 1)
- YWHAE (tyrosine 3-monooxygenase/tryptophan 5-monooxygenase activation protein epsilon)
- NTM (neurotrimin)
- RALGAPA1 (Ral GTPase activating protein catalytic subunit alpha 1)
- LUC7L3 (LUC7 like 3 pre-mRNA splicing factor)
- MACF1 (microtubule actin crosslinking factor 1)
- NAMPT (nicotinamide phosphoribosyltransferase)
- ANKRD33B (ankyrin repeat domain 33B)
- SMCHD1 (structural maintenance of chromosomes flexible hinge domain containing 1)
- OLA1 (Obg like ATPase 1)
- ANKRD11 (ankyrin repeat domain 11)
- NUP153 (nucleoporin 153)
- PRKAG2 (protein kinase AMP-activated non-catalytic subunit gamma 2)
- CALR (calreticulin)
- TPM3 (tropomyosin 3)
- HSPA5 (heat shock protein family A (Hsp70) member 5)
- KMT2E (lysine methyltransferase 2E (inactive))
- AHCTF1 (AT-hook containing transcription factor 1)
- NAA15 (N-alpha-acetyltransferase 15, NatA auxiliary subunit)
- EIF3A (eukaryotic translation initiation factor 3 subunit A)
- SRPK2 (SRSF protein kinase 2)
- MDN1 (midasin AAA ATPase 1)
- SRRM2 (serine/arginine repetitive matrix 2)
- HSPA8 (heat shock protein family A (Hsp70) member 8)
- SMYD3 (SET and MYND domain containing 3)
- ASCC3 (activating signal cointegrator 1 complex subunit 3)
- FNBP1L (formin binding protein 1 like)
- OSBPL10 (oxysterol binding protein like 10)
- LHFPL6 (LHFPL tetraspan subfamily member 6)
- LRPPRC (leucine rich pentatricopeptide repeat containing)
- FIP1L1 (factor interacting with PAPOLA and CPSF1)
- TARS1 (threonyl-tRNA synthetase 1)
- RPS6KC1 (ribosomal protein S6 kinase C1)
- CADM2 (cell adhesion molecule 2)
- TNPO1 (transportin 1)
- MYO10 (myosin X)
- TAF1D (TATA-box binding protein associated factor, RNA polymerase I subunit D)
- HNRNPC (heterogeneous nuclear ribonucleoprotein C)
- MTHFD1L (methylenetetrahydrofolate dehydrogenase (NADP+ dependent) 1 like)
- EEF1A1 (eukaryotic translation elongation factor 1 alpha 1)
- RLF (RLF zinc finger)
- ASAP1 (ArfGAP with SH3 domain, ankyrin repeat and PH domain 1)
- ACACA (acetyl-CoA carboxylase alpha)
- SFPQ (splicing factor proline and glutamine rich)
- ELOVL5 (ELOVL fatty acid elongase 5)
- LARP4 (La ribonucleoprotein 4)
- EIF4A2 (eukaryotic translation initiation factor 4A2)
- PCNX1 (pecanex 1)
- UBA2 (ubiquitin like modifier activating enzyme 2)
- SNRNP200 (small nuclear ribonucleoprotein U5 subunit 200)
- AGO3 (argonaute RISC catalytic component 3)
- SCAF4 (SR-related CTD associated factor 4)
- IPO7 (importin 7)
- STRN3 (striatin 3)
- FUBP1 (far upstream element binding protein 1)
- PUM3 (pumilio RNA binding family member 3)
- SND1 (staphylococcal nuclease and tudor domain containing 1)
- PAPOLA (poly(A) polymerase alpha)
- SPTBN1 (spectrin beta, non-erythrocytic 1)
- BAZ1A (bromodomain adjacent to zinc finger domain 1A)
- TTC28 (tetratricopeptide repeat domain 28)

Decreased expression (100):
- VIM (vimentin)
- GAPDH (glyceraldehyde-3-phosphate dehydrogenase)
- TOP2A (DNA topoisomerase II alpha)
- POTEF (POTE ankyrin domain family member F)
- NUCKS1 (nuclear casein kinase and cyclin dependent kinase substrate 1)
- TMSB10 (thymosin beta 10)
- PHIP (PHIP subunit of CUL4-Ring ligase complex)
- PTMA (prothymosin alpha)
- SLC38A2 (solute carrier family 38 member 2)
- CDH10 (cadherin 10)
- PFN1 (profilin 1)
- ARL6IP1 (ARL6 interacting reticulophagy regulator 1)
- CENPF (centromere protein F)
- MARCKS (myristoylated alanine rich protein kinase C substrate)
- CITED2 (Cbp/p300 interacting transactivator with ED-rich tail 2)
- EMP1 (epithelial membrane protein 1)
- PCDH9 (protocadherin 9)
- PPP1R12A (protein phosphatase 1 regulatory subunit 12A)
- TAX1BP1 (Tax1 binding protein 1)
- SOX2 (SRY-box transcription factor 2)
- WASF2 (WASP family member 2)
- RPS6 (ribosomal protein S6)
- RPLP1 (ribosomal protein lateral stalk subunit P1)
- TMSB4X (thymosin beta 4 X-linked)
- EAPP (E2F associated phosphoprotein)
- FTL (ferritin light chain)
- ELF2 (E74 like ETS transcription factor 2)
- ACTG1 (actin gamma 1)
- IGF1R (insulin like growth factor 1 receptor)
- ZNF217 (zinc finger protein 217)
- TUBA1B (tubulin alpha 1b)
- COTL1 (coactosin like F-actin binding protein 1)
- TNRC6B (trinucleotide repeat containing adaptor 6B)
- ZBTB20 (zinc finger and BTB domain containing 20)
- DEK (DEK proto-oncogene)
- NEK7 (NIMA related kinase 7)
- RBMS3 (RNA binding motif single stranded interacting protein 3)
- ZEB2 (zinc finger E-box binding homeobox 2)
- RERE (arginine-glutamic acid dipeptide repeats)
- RAD21 (RAD21 cohesin complex component)
- HMGA1 (high mobility group AT-hook 1)
- PDE4D (phosphodiesterase 4D)
- PABPC1 (poly(A) binding protein cytoplasmic 1)
- SERINC1 (serine incorporator 1)
- BACH2 (BACH transcriptional regulator 2)
- RPS16 (ribosomal protein S16)
- NR2F1 (nuclear receptor subfamily 2 group F member 1)
- SORBS2 (sorbin and SH3 domain containing 2)
- SYT1 (synaptotagmin 1)
- HMGB2 (high mobility group box 2)
- RFPL4B (ret finger protein like 4B)
- PDGFC (platelet derived growth factor C)
- FN1 (fibronectin 1)
- MEIS2 (Meis homeobox 2)
- TOX (thymocyte selection associated high mobility group box)
- FIGN (fidgetin, microtubule severing factor)
- STAG2 (STAG2 cohesin complex component)
- ISG15 (ISG15 ubiquitin like modifier)
- CKAP2 (cytoskeleton associated protein 2)
- ZNF292 (zinc finger protein 292)
- G2E3 (G2/M-phase specific E3 ubiquitin protein ligase)
- RPLP0 (ribosomal protein lateral stalk subunit P0)
- MED13L (mediator complex subunit 13L)
- HBP1 (HMG-box transcription factor 1)
- CNRIP1 (cannabinoid receptor interacting protein 1)
- ARHGAP15 (Rho GTPase activating protein 15)
- RPS13 (ribosomal protein S13)
- RICTOR (RPTOR independent companion of MTOR complex 2)
- PHF3 (PHD finger protein 3)
- CBX3 (chromobox 3)
- RBPJ (recombination signal binding protein for immunoglobulin kappa J region)
- MT2A (metallothionein 2A)
- DSTN (destrin, actin depolymerizing factor)
- PNRC1 (proline rich nuclear receptor coactivator 1)
- RB1CC1 (RB1 inducible coiled-coil 1)
- OSBPL9 (oxysterol binding protein like 9)
- MAP1LC3B (microtubule associated protein 1 light chain 3 beta)
- BBX (BBX high mobility group box domain containing)
- PNISR (PNN interacting serine and arginine rich protein)
- NIPBL (NIPBL cohesin loading factor)
- TPX2 (TPX2 microtubule nucleation factor)
- RPL35A (ribosomal protein L35a)
- PPM1B (protein phosphatase, Mg2+/Mn2+ dependent 1B)
- MYL12B (myosin light chain 12B)
- HMGB1 (high mobility group box 1)
- GPC3 (glypican 3)
- FOXP1 (forkhead box P1)
- UACA (uveal autoantigen with coiled-coil domains and ankyrin repeats)
- PEG10 (paternally expressed 10)
- TBL1XR1 (TBL1X/Y related 1)
- ERC2 (ELKS/RAB6-interacting/CAST family member 2)
- TMEM123 (transmembrane protein 123)
- RPLP2 (ribosomal protein lateral stalk subunit P2)
- OGA (O-GlcNAcase)
- B2M (beta-2-microglobulin)
- FBXL20 (F-box and leucine rich repeat protein 20)
- SCAF11 (SR-related CTD associated factor 11)
- GNAS (GNAS complex locus)
- PPDPF (pancreatic progenitor cell differentiation and proliferation factor)
- ID1 (inhibitor of DNA binding 1)
